Organism: Homo sapiens
Source: Harmonizome dataset LINCS L1000 CMAP Signatures of Differentially Expressed Genes for Small Molecules
Set type: small molecule perturbation
Association: gene-small molecule associations by differential expression of gene following small molecule perturbation
Measurement: gene expression by L1000 assay

Increased expression (53):
SPP1 CHI3L1 SV2B SERPINF1 FAM13A TSPAN8 HMOX1 SOX4 CHN2 XIST CDH3 DIXDC1 JAM3 NTRK2 GUSBP11 EPS8 GSN FZD7 DSP LAMC2 STX1A PDLIM4 1060P11.3 GAS1 IGKC
HBP1 TNC ANGPTL2 APOE ABHD4 LTF DPP8 PTPRD VSNL1 POSTN KRT17 GOLGA8A IGL SYT1 SNCA CEMIP COL6A3 GPNMB ASS1 TXNIP THBS2 ITM2B FABP7 ID4 IGLL3P
DCLK1 DEPP1 LAMA3

Decreased expression (38):
CD24 KRT4 SERPINB2 DICER1 CREB1 GBP1 CDC25A GADD45B RRS1 SLC30A1 MGAM F3 ADRB2 GUCY1A1 CYP4B1 TNFAIP2 KRT13 DDIT4 CCND1 RIN2 CDK6 GCH1 DDX3Y G3BP1 HPGD
LCP1 TNS3 LYSET PRKCH POLR2L HSPA1A IL1R1 PTGER4 CXCL10 CCL2 SCML1 SLC26A2 ANXA3

Gene list: BRD-A18328003_GDC-0980_HS578T_3_h_3.33_um
